# FOXP1 Regulated Genes In Striatum Of WT Mice GSE104990

Organism: Homo sapiens
Source: Enrichr library HDSigDB Human 2021
Set type: gene signatures collected for Huntington's disease research
Resource: https://www.hdinhd.org/

Genes (15):
ACTN3 ARHGAP17 COL23A1 COL4A2 EVI2B FOXP2 FRMPD1 HOXC6 MAP2K5 PAX7 PCDHB10 PCDHB9 PHOX2A TWIST1 WNT11

Study: GSE104990
